Localizations retinitis pigmentosa recessive functions, PMC5886474 (Table1)
Homo sapiens, Enrichr library Table Mining of CRISPR Studies

Study: PMC5886474
Set type: hits from tables of published CRISPR screens

Genes (60):
CYP4V2 POMGNT1 TRNT1 LRAT CNGA1 TTC8 CRB1 SLC7A14 RP1 CFAP418 KIZ CNGB1 IDH3B DHDDS NRL AGBL5 TULP1 BEST1 SLC24A1 PCARE FAM161A MVK OFD1 PRCD ZNF408
ARL2BP NR2E3 IMPG2 EMC1 BBS2 GNAT1 BBS1 PDE6B ABCA4 ZNF513 KIAA1549 SPATA7 MAK CERKL IFT140 NEK2 RLBP1 RP1L1 ARL6 RBP3 PDE6G MERTK EYS PRIM1 CLRN1
RPGR USH2A DHX38 NEUROD1 PDE6A HGSNAT IFT172 RPE65 RP2 RGR
